BRD-K05104363_PD-184352_BT20_24_h_3.33_um
Homo sapiens, Harmonizome dataset LINCS L1000 CMAP Signatures of Differentially Expressed Genes for Small Molecules

Set type: small molecule perturbation
Association: gene-small molecule associations by differential expression of gene following small molecule perturbation
Measurement: gene expression by L1000 assay

Increased expression (36):
- NPR3 (natriuretic peptide receptor 3)
- ELF3 (E74 like ETS transcription factor 3)
- TCN1 (transcobalamin 1)
- CD24 (CD24 molecule)
- CLU (clusterin)
- ARMCX3 (armadillo repeat containing X-linked 3)
- LCN2 (lipocalin 2)
- TMT1A (thiol methyltransferase 1A)
- 1060P11.3
- MARCKS (myristoylated alanine rich protein kinase C substrate)
- CAPN1 (calpain 1)
- AMACR (alpha-methylacyl-CoA racemase)
- IGFBP7 (insulin like growth factor binding protein 7)
- SLC15A2 (solute carrier family 15 member 2)
- CXADR (CXADR cell adhesion molecule)
- GSTP1 (glutathione S-transferase pi 1)
- TSC22D3 (TSC22 domain family member 3)
- GLUL (glutamate-ammonia ligase)
- MMP3 (matrix metallopeptidase 3)
- CES1 (carboxylesterase 1)
- SLC2A10 (solute carrier family 2 member 10)
- TSPAN1 (tetraspanin 1)
- GOLGA8A (golgin A8 family member A)
- BST2 (bone marrow stromal cell antigen 2)
- PRKCD (protein kinase C delta)
- ARHGEF40 (Rho guanine nucleotide exchange factor 40)
- ARMCX6 (armadillo repeat containing X-linked 6)
- MRPS16 (mitochondrial ribosomal protein S16)
- SELENBP1 (selenium binding protein 1)
- SLPI (secretory leukocyte peptidase inhibitor)
- CFB (complement factor B)
- SEL1L3 (SEL1L family member 3)
- HMOX1 (heme oxygenase 1)
- ABHD4 (abhydrolase domain containing 4, N-acyl phospholipase B)
- TNFSF13 (TNF superfamily member 13)
- LEFTY1 (left-right determination factor 1)

Decreased expression (32):
- ADGRF5 (adhesion G protein-coupled receptor F5)
- ADGRG6 (adhesion G protein-coupled receptor G6)
- ARG2 (arginase 2)
- BCHE (butyrylcholinesterase)
- CALML5 (calmodulin like 5)
- CD44 (CD44 molecule (IN blood group))
- COLEC12 (collectin subfamily member 12)
- DEGS1 (delta 4-desaturase, sphingolipid 1)
- EGR1 (early growth response 1)
- EIF5A (eukaryotic translation initiation factor 5A)
- FILIP1L (filamin A interacting protein 1 like)
- FLRT2 (fibronectin leucine rich transmembrane protein 2)
- FOSL1 (FOS like 1, AP-1 transcription factor subunit)
- G0S2 (G0/G1 switch 2)
- GIMAP6 (GTPase, IMAP family member 6)
- GPX3 (glutathione peroxidase 3)
- GUCY1A1 (guanylate cyclase 1 soluble subunit alpha 1)
- HOXB6 (homeobox B6)
- IER3 (immediate early response 3)
- IFRD2 (interferon related developmental regulator 2)
- IL1R2 (interleukin 1 receptor type 2)
- LPAR6 (lysophosphatidic acid receptor 6)
- MAFF (MAF bZIP transcription factor F)
- NIBAN1 (niban apoptosis regulator 1)
- NID1 (nidogen 1)
- PFKP (phosphofructokinase, platelet)
- RTN1 (reticulon 1)
- SNRPB (small nuclear ribonucleoprotein polypeptides B and B1)
- SPRY2 (sprouty RTK signaling antagonist 2)
- TEAD4 (TEA domain transcription factor 4)
- TFAP2C (transcription factor AP-2 gamma)
- WWTR1 (WW domain containing transcription regulator 1)
